Organism: Homo sapiens
Source: Harmonizome dataset LINCS L1000 CMAP CRISPR Knockout Consensus Signatures
Set type: gene perturbation
Association: gene-gene associations by differential expression of gene A following perturbation of gene B
Measurement: gene expression by L1000 assay

Increased expression (249):
ADI1, JCHAIN, HSPA1A, KYNU, TFPI2, ANXA3, TFAP2C, CD55, STK10, AKR1C2, HSPB8, DHRS2, CADM1, SIK1, TM4SF1, GPX3, GNG11, ID3, CRISP3, ZNF589, SVIL, CAV2, MMD, FABP4, AKR1C1,
CSGALNACT1, IFI27, MAP1LC3B, SLPI, CHAC1, GPRC5A, CITED2, ID1, ASNS, TRIB3, SEMA3C, KRT18, NIBAN1, NID1, STAM, MIR22HG, ZEB1, ALDH1A3, CHST15, CFD, LAMC2, QPRT, TSPAN13, S100P, VAMP8,
PEG10, RNF144A, BTG3, VWF, FOSB, AMIGO2, MAP4K4, LPAR6, CAV1, KLHL21, BST2, COL11A1, ATF3, WWTR1, CRCT1, COL15A1, GSTM3, GNAS, ADIPOQ, POLR2D, TGFBI, AKR1B10, CD36, LCN2, GPNMB,
RANBP9, MN1, WDR26, KRT14, FRMD4B, PLIN1, ULK1, RHOF, IL6, IL1RN, NGRN, MET, AMOTL2, ADCY7, KLK11, ANGPTL2, TIMP3, PIK3CD, LEF1, PLXNB2, BEX4, MALL, SELL, INPP4B, ABCG1,
FLNA, MX1, IRS2, CHPT1, PLCXD1, PTP4A1, RBMS1, HSPA6, MCUR1, H1-10, ODC1, CASP10, KAT2B, IFI44, AVPI1, SYNM, S100A10, GDPD3, LCP1, EDNRA, PMAIP1, COBLL1, SNAP23, AKR1C3, NR4A1,
IFI44L, SLC16A6, VPS72, DCN, MAL, PIEZO1, JAK1, VTCN1, SFRP1, LUM, PERP, IRS1, MAF, SLC7A5, ZNF185, CRISPLD2, SERPINB2, EGFL6, SCGB2A2, RNASET2, DCLRE1C, ITIH5, AGR2, PMP22, ISG15,
SYCP2, PLK2, NCOA1, IL6ST, PMM2, HMOX1, KLK10, NXN, MOSPD1, P2RY14, SPARCL1, SCEL, IL13RA2, KRT17, MYH10, NR4A2, CHMP6, ZNF512B, VAMP7, IL18, SLC19A2, SNX10, ABCA1, IGSF3, MEIS2,
CSRP2, ACP3, TBX3, PPP1R3C, ECM1, MAGEA3, CDA, YTHDF1, BLTP2, STXBP2, IFIT1, BICC1, SCUBE2, FERMT2, TFRC, MLLT11, IFRD1, GULP1, MARF1, CCNA2, IL1R1, ADAMTS5, ADH1B, RRAGD, EGR1,
PALMD, TAB2, TUFT1, PDGFC, ANXA1, TNFRSF10B, COL7A1, CUX1, CHRDL1, GALC, DIP2C, TGFB1, ALDH2, TRIM29, RAPGEF2, CSRP3, LAMB1, LMCD1, TAX1BP3, JTB, LYRM1, SRPX, MCL1, AADAC, SORBS1,
GEM, AKR1B1, SERINC1, CLEC2B, CRYAB, TNFAIP1, FAS, MAOB, XPNPEP1, FEZ2, KLK5, DVL3, PER3, MAGEA12, WIPI1, ALOX5, TATDN2, ZNF711, NR0B1, RAB11FIP1, PFKP, ACP5, ECM2, LYPD3

Decreased expression (250):
TMEM176B, NFKBIE, BEX1, TFF3, PRUNE2, TMEM176A, PITX3, LOXL1, SATB2, FCGBP, TMEM158, SLC4A4, LYN, CHI3L1, ASCL1, CXCL14, PTPRN2, KIF1A, PUF60, CEACAM5, FABP1, SNAP25, ICA1, GRIA2, MMP1,
MEN1, LEFTY1, ACOX2, SPINK2, TXNDC9, CAMK2B, SELENBP1, VSNL1, HMG20B, GTPBP8, SERPINI1, DDAH1, DIPK1A, UGT2B17, LGALS4, CD9, TOX3, CLEC5A, WEE1, CLCA1, PRR7, DLK1, OLFM4, ZBTB38, AOC1,
NTS, TMPRSS4, PTPRD, VEGFA, STEAP3, AMACR, ADORA2B, CLDN3, DTX4, NT5E, CNR1, CHP1, ADH1C, PCSK1, CDHR1, SCD5, FLOT1, NFE2L3, SEPTIN10, MAOA, ENC1, HMGB3, BPIFA1, MEG3, HMGB1,
RNF128, ABCB1, ASS1, GPX2, FGF9, BCL2L14, ZNF22, ENOPH1, GAL, KHDRBS3, GNA14, RIMBP2, PLA2G2A, SPIN1, OLFM1, WFDC2, FBN2, POLR2L, NUDT11, GLUL, MUC2, KRT20, F12, MS4A1, INSM1,
EREG, CERS6, LRIG1, EMX2, NOX1, PADI2, PACSIN3, MMP9, ADAP1, CYP2A6, PPP1R13B, LMNB2, RAPSN, ICMT, LGR5, TENM1, APMAP, CLEC11A, BRD2, DUT, RGS3, CREB3L1, ACSL5, SDC2, ENPP4,
SAP18, ASMTL, NFASC, SLC3A1, RAP2A, DDR2, KRAS, INSR, POLR1D, DCLK1, DPEP1, ATP2C2, CALCA, THBS1, MLEC, CDH3, CD320, TOX, MYB, PCYOX1, SUV39H1, MAPT, PCSK1N, PRKDC, CALML4,
KIAA0930, SRPX2, RGS10, PDIA4, CACNA2D2, CHST2, NPTN, LOC283683, FJX1, H2AX, CTNNAL1, ADGRL1, NFAT5, MPC2, HYOU1, MUC5B, TTC38, ILK, ARHGAP22, NDUFA7, RAB27A, L1TD1, CDKN2A, UFL1, MED22,
TLCD3A, MARCHF3, TSPAN5, TMEM231, ATP5MC2, CDK2AP2, PIPOX, PTPRO, ELMO3, CD81, CRABP1, EPHB2, SLC27A5, MT1E, UGT2B15, CLIC1, FAM3C, MCF2L, PLEKHJ1, IKBKE, HNMT, PCCA, PLAAT4, SYNJ2, CA9,
OPHN1, CXADR, MARCKSL1, ACAA2, PPIB, SERPINA1, HBS1L, ACSM3, CYP27A1, GALNT11, MT1F, PPP2R2B, RET, PCP4, CKS2, NPM3, TMEM38B, PTPRE, ESR1, GPR37, ARHGAP26, CDC42EP3, GABRP, RAB40B, PPBP,
APLP2, CCL4, SLC26A3, TRPM4, ELP5, ENO2, GCA, H2AC25, ACYP2, CA2, PRSS12, PARM1, ENPP1, CHGB, TXN, RNF43, NUP85, THAP10, SYT1, PLPP3, DNPH1, DEFA5, IMPDH2, STX3, USP14

Gene list: FOLR1
folate receptor 1 (adult). The protein encoded by this gene is a member of the folate receptor family. Members of this gene family bind folic acid and its reduced derivatives, and transport 5-methyltetrahydrofolate into cells. This gene product is a secreted protein that either anchors to membranes via a glycosyl-phosphatidylinositol linkage or exists in a soluble form. Mutations in this gene have been associated with neurodegeneration due to cerebral folate transport deficiency. Due to the presence of two promoters, multiple transcription start sites, and alternative splicing, multiple transcript variants encoding the same protein have been found for this gene. [provided by RefSeq, Oct 2009] (NCBI Entrez Gene Database, 2348)
Link: https://ncbi.nlm.nih.gov/gene/2348
